Organism: Homo sapiens
Source: CM4AI KOLF21J CRISPRi Gene Perturbation Atlas, Harmonizome

Up-regulated genes (298):
PPOX, ROPN1L, ECT2L, MAZ, FGFR1, NDRG1, PRR23C, TSPO2, PABPC1L2A, SPAG6, ICAM4, SMPD3, SLC45A2, DRG1, KMT5B, NDUFC1, PUM1, MYADML2, SPOCK2, PTGDR, FBP1, DUSP12, GSG1L, HMGN2, KCNA5,
LDHC, PIGS, EBLN1, RBM44, PRXL2A, ALX4, NOS2, PITX2, C1orf141, CD8B, RAC2, PCDHA3, HSPB2, SULT2A1, TMEM31, KCNV1, EMP3, MUC1, ATP13A3, MC5R, TBX6, CATSPERT, ETV3L, LBP, H4C3,
RASSF7, ZFP57, SNRPN, ABCA4, LHX2, ZNF547, TTLL13, KPNA7, TMEM229B, SPATA31G1, COL1A1, SUSD6, PTTG2, PSMD4, GREM1, TICAM1, SLC2A5, PADI4, UCP1, ATOH8, NARS2, GABPA, CPO, FABP2, CTSD,
PDHB, TMEM65, ZNF365, SLC22A24, GNA13, GSG1, AMDHD2, PNOC, AKAP9, ETNPPL, SPEF1, AGBL4, SPMIP9, PRSS53, BNC1, BDP1, GDF6, RAB44, STEAP4, ACOT6, BACC1, TM4SF1, ABCE1, PPP1R35, RPRD2,
RASL11A, LPA, NPIPB15, OR52A5, LAMP5, MAGEA2, TTR, LRRC17, ANKRD53, LRRD1, RGPD4, MOB3C, UBQLN3, C11orf96, TLE6, AMH, GDF5, SCN2B, VEGFD, S100A5, MYH13, TMEM69, CLEC14A, CXCL13, CBX7,
SLC30A4, TMEM86A, DNASE1L2, LY9, KLHL33, TYMS, PLA2G4D, STOX1, CFAP119, FAM131C, NMUR1, PTGS1, COA4, TIGD2, CYS1, RAB13, NDUFA10, HRH1, CRHBP, SAMD15, BDKRB2, TNS4, GPR61, TRIM74, LRRTM1,
TRHR, TCEAL8, CT55, SLC30A10, VWC2L, GABRQ, HCST, PCDHA6, SAMD11, ZCCHC9, NUDT15, CFAP47, KCNRG, C8orf74, PPP1CC, GNG8, AMHR2, IFNL4, ZNF792, MMP19, PPP1R3C, TNFRSF6B, PLPP4, PCDHGB4, PAPOLG,
SYNGAP1, SULT1A4, IGFL2, WAS, TRAM2, MEGF9, CHRNA10, KCNA1, ERVV-2, GUCY2D, LRG1, ITIH4, SLC4A1, MYBPHL, TUBA1B, TGM2, RASL10A, POU2AF1, RIN1, RPL23A, C11orf16, OXTR, MLN, MEIS3, THAP3,
POU4F1, PRSS36, EXTL3, RABL2B, ATF7IP, TMEM156, SLA2, PRSS35, MILR1, TBC1D28, HCRTR1, SLITRK1, KLK6, ARL14EP, PPEF2, MGAM, PKD2L1, LTF, RP1, CACNA1S, TMEM88, DEFB109B, DYDC1, MYO7B, GOLGA6C,
C11orf86, PSAP, RIIAD1, ASCL5, DPPA5, MAMDC4, HECA, KMO, TMEM100, RIPK2, LRRN4CL, BEAN1, SIX2, RABGGTB, ZNF441, ANGPT1, UCHL1, SLC22A14, PNPLA1, SOWAHB, KANK4, OAF, NFIB, CIMAP1D, CDIPT,
EPO, PLEKHD1, SRL, CCR9, TCEAL9, UFSP1, VCX3B, NME4, TMEM11, YME1L1, APOBEC3G, PITX3, CUTC, BCAN, SURF4, NR1I3, GGACT, SARS2, FECH, COLEC10, FAM181B, DNAH2, CLRN1, PLA2G6, TULP2,
MEIS1, PDAP1, PDCD1LG2, SAXO4, KCNQ2, SPMAP1, DBNDD2, UPK3B, CXCL3, RMND5B, SHROOM1, MYL10, NRGN, IRF3, ST8SIA4, GATAD2B, TMEM191C, EMILIN1, DEUP1, UPK3A, ICAM5, CDH17, RHCG

Silenced gene: TBC1D4
